Set: Fumaric acid_MIA PaCa-2
Species: Homo sapiens
Database: Harmonizome dataset Tahoe Therapeutics Tahoe 100M Perturbation Atlas
Description: Fumaric acid perturbation in MIA PaCa-2 cell line (Tahoe Therapeutics)
Set type: drug perturbation
Association: gene-drug perturbation associations by differential expression of gene following drug perturbation
Measurement: gene expression by RNA-seq

Increased expression (100):
TMSB4X, GPRC5A, MT2A, TMSB10, HNRNPA2B1, PTMA, LOC112694756, EEF2, MYH9, FMNL2, PGK1, ANKRD11, NONO, HSPA9, DST, RPL3, YBX1, PIAS2, YWHAG, WSB1, ADAM17, YWHAQ, RPL23, PLEC, DYNC1H1,
APP, EZR, YWHAZ, TRIO, XPO1, ESYT2, ZNF292, KDM3A, HNRNPH1, FXR1, SMG1, DDX41, HNRNPA1, HNRNPU, YWHAE, SRRM2, PUM1, PTPRJ, ITPR3, OGT, OGA, SEPTIN2, MT1X, MLLT10, DDIT4,
ERRFI1, PTTG1IP, NIBAN2, FUS, PABPC1, SRPK2, RPL35A, EEF1A1, PPP2R2A, TNIP1, SERPINE1, SPAG9, PODXL, PCBP2, NDRG1, GCNT2, SET, RLIM, DYRK1A, PKM, RPS19, SYNCRIP, FLNB, RERE, CEP250,
NPM1, NUP58, MSN, USP9X, HNRNPM, EIF4A2, ADAR, RAD23B, RPL37, GNPDA1, CAMTA1, WDR45B, MAP1LC3B, HSPA8, WNK1, TAF15, PDE8A, YBX3, NUMA1, FOSL1, LDHA, NAMPT, MARCHF6, HNRNPA3, CNBP

Decreased expression (100):
GAPDH SCD TM4SF1 TP63 TXNRD1 SMURF2 CD44 PSD3 SLC4A7 TFPI EHBP1 SLC38A2 SEMA3A HSPA5 GCLM HSP90B1 IMMP2L HMGA1 SRGAP1 EGR1 TPT1 VIM SERPINB9 BPTF USP34
ZFP36L1 PDE10A SRGN RPS2 PHLDB2 MBD5 BRAF ASAP1 CXCL8 ZBTB38 PARP14 MYC SPRY4 OSMR IL1RAPL1 SLCO1B3 PLSCR1 ANTXR2 CSMD3 ARHGAP29 ANKHD1 IFIH1 BICD1 CANX PATJ
PRKRIP1 TAS2R14 THSD4 CDK13 CAPN2 STXBP5 EREG PARP4 RIGI SDCCAG8 RSL1D1 RBBP6 CDCP1 FER NFE2L2 RAB27B MYO9A ERCC6L2 GNAS AHI1 NEK10 RPS6KA3 EIF4G3 GOLGB1 ITFG1
IARS1 PHF14 ASH1L CFAP299 CLIP1 NBEAL1 INTS6 ANKIB1 CEP112 DPYD CADM2 MAP4 GCC2 KPNA4 RGS4 HDAC8 DDAH1 GAN BMERB1 EIF2S2 RABGAP1L ATF6 MTHFD1L DPYSL2 TPTEP2-CSNK1E
